Organism: Homo sapiens
Source: Enrichr library LINCS L1000 Chem Pert
Set type: genes differentially expressed after treatment with a drug or compound
Resource: https://clue.io/

Up-regulated or higher (160):
HUS1, HAB1, ZNF516, SIGLEC8, SPIDR, SPICE1, GABRA6, LSM14A, NUSAP1, NPRL3, CFH, MELK, PRPSAP2, WSB2, TMEM230, CDC14B, WNT7A, WASHC3, NCR3, IL16, KDM6A, ZNF362, HTR5A, KHDRBS1, LTBP4,
NPHS2, HDAC6, CDKN2A, HS2ST1, FBXO24, SNX11, KIF18B, APLP1, EI24, PBX1, IGSF3, PLPBP, BCL6, BRD3OS, ALDOA, TCP11L1, PRNP, MARS1, TRPM3, NPY, DTNB, ATP6V0E1, NBR1, AKAP9, NPHS1,
PRAMEF11, HLA-DRA, PROS1, SYNRG, TF, KCNA3, LIMK2, LHX1, APOE, C2CD3, ITPK1, NPM1, CCND2, BHMT2, AOX1, ATP2B1, NOX1, NPAS2, APMAP, DKFZP434A062, PTGES, ASB4, GALNT3, ALDH3A1, ENPP1,
CA4, TEDC2, ITCH, ATP6V0A1, ARSD, INPP5B, ACOT9, LAP3, TMEM97, BEST2, IPO7, MEIS3P1, PRAMEF12, NRTN, TCP10L3, ITGB4, ITGBL1, ADRA1A, BNC2, IMPG1, ZNF586, GSC2, INO80B, RAB3GAP2, CD81,
IGHM, IFT122, GNA14, FASTKD5, NR0B1, PAGR1, SOS2, ANKRD12, GP9, NSG2, KCNQ2, UBR7, PTMA, ACTL7A, C1QA, COPS7B, DENND1B, PRPF18, DCUN1D4, CAPG, NRSN2, CD4, ZKSCAN4, REEP4, TOR3A,
FUT9, ARHGDIA, PSG3, TAF6, FERMT2, ENDOU, ALMS1, KCNQ1, XK, AHCYL2, ABCB6, TAF4, POGLUT2, ASPH, HUNK, ZBTB24, ARHGAP33, EIF3A, LEPR, FLNA, FKBP3, TDRD3, PMEPA1, TCF12, KCND2,
ACOX1, TBC1D1, CLDN18, CCKBR, ANKRA2, HSPH1, IGF1R, ATP6V0A2, RASA1, ABCA1

Down-regulated or lower (148):
AASDHPPT ABCB6 ACSBG1 ACSL5 ACTR5 ACVR1 ADCY2 ADCY3 AICDA AIMP2 ALMS1 ALX3 ANAPC5 AP1M2 AP3D1 APC2 ARHGAP25 ARID5B ATG4A ATP2C1 ATRX AVPR1B BABAM2 BCLAF1 BCR
BICD2 BIN1 BLCAP BOP1 BRD4 C1orf159 C1QBP C2 CACNB1 CADM4 CALM1 CALML4 CALY CAMK2G CATSPERG CAV1 CCKAR CCL17 CCL5 CCT8L2 CCZ1 CD28 CD47 CD52 CD7
CENPE CEP83 CHAT CHD7 CHRNA4 CHRNG CLEC4M CLXN COL11A1 COL16A1 COL8A1 COMMD4 CPS1 CPS1-IT1 CRHR2 CRLF2 CROCC CRYZ CSPG5 CTNND1 CTTN CYP1A1 DAXX DCK DEXI
DHRS2 DNAH17 DNAH9 DNAJC4 DOCK6 DUSP4 DUX1 EHMT1 EIF3M ELF4 EPRS1 FAIM FAM13A FAM163A FDFT1 FOXF1 FOXI1 GAA GAPDH GDI2 GET1 GGA1 GHITM GMIP GNG11
HCG4 HHEX HLA-DMA HRC HROB HSD17B11 IARS2 IL1A JPT2 KDELR2 KNG1 LYRM1 LYSET MAPKAPK2 MNAT1 MYL9 NIPSNAP1 NOSIP NUP133 OXCT1 PIGB POP4 PRB1 PSMC6 PTGER4
PTGES PTGS1 PTPN1 PUM2 PVRIG PXN RBM12B RFX5 RNMT RPN1 SFN SH3BP5 SHB SLC25A46 SMAD3 TANC2 TCERG1 TMA16 TMCO1 TMED10 TOP2A UBE2J1 VPS72

Gene list: CPC003 HA1E 24H-trichostatin a-10.0
